# Transcription Factors Encoding Genes Enriched In Microglia Cells PMID25186741

Organism: Homo sapiens
Source: Enrichr library HDSigDB Human 2021
Set type: gene signatures collected for Huntington's disease research
Resource: https://www.hdinhd.org/

Genes (9):
BATF3, CEBPA, IKZF1, IRF4, IRF5, IRF8, MLXIPL, RUNX1, SPI1

Study: PMID:25186741
